NVP-AUY922
Homo sapiens, Enrichr library LINCS L1000 Chem Pert Consensus Sigs

Set type: genes differentially expressed after treatment with a drug or compound
Resource: https://maayanlab.cloud/sigcom-lincs/#/Download

Up-regulated or higher (246):
CANX, GNE, MYBPC1, GOLGB1, PDIA4, STOM, GTF3C3, PRPF8, KRT18, NUSAP1, BAG3, GTSE1, SLIT2, NME4, PPID, TCP1, TPX2, CCNB2, DLGAP5, SLC11A2, OSER1, CCNA2, KIF11, SEC24B, C1QB,
PLOD1, GABRP, RGS2, SERPINH1, ABHD4, KDELR1, BRD8, RCN1, EFHD1, NR2F2, NUDT9, CRIM1, AHSA1, PTP4A1, CYB5R2, B4GAT1, GABARAPL1, CRYZ, CALU, CKS2, AURKA, SRGN, MME, EIF3F, PTPRN2,
CREB3L2, PBK, BBX, TNNC1, KRT13, YKT6, SOD1, COBL, DENND1B, TNNT1, OBSL1, TSPAN13, TP53, GFPT1, ARFIP2, SNAP23, SKP2, MBOAT7, COL4A3, MAD2L1, EIF4B, TOP2A, THUMPD1, CCNG1, ST13,
AVPI1, AUTS2, SCUBE2, BUB1, GLUL, LMAN2L, C1QA, ERGIC3, CXCL13, PDIA3, SPR, ABCC4, HSPD1, MB, EPCAM, JMJD6, DNAJB6, PFKM, MAGED2, SNX3, PRRC1, KLHDC10, RARRES1, ACBD3, CASP7,
DKK1, HSPA2, FOXO4, FAM114A1, HSPA1A, GOLPH3L, HSPA6, SLC16A4, RTCA, TTK, NFAT5, SLC2A10, DDIT3, ATP2C1, MLLT11, CDK19, COBLL1, KIAA0232, COL4A5, PIK3R3, AFF1, PHF8, SELENOW, YTHDC1, TBC1D4,
CHORDC1, BPIFA1, UBB, EFCAB14, ZBTB38, PPP1R3C, QPRT, CITED2, NCAPD2, AKAP9, PUDP, DDOST, CCDC28A, ATP9A, DNAJA1, USPL1, ANKMY2, CDK7, ZNF148, CRYAB, ALCAM, GPC3, PDZD8, KIF14, USP47,
HSPA4L, P4HA2, PSMD10, ENPP2, ATP6V1A, TTN, HSPA8, ACSL3, CCNB1, KIF20A, BAZ2B, COL2A1, CXCL9, ELF5, STAT6, CDK1, PCBD1, SNRNP200, LXN, DNAJB1, DNAJB4, TSPYL5, ADGRG6, P3H2, CCT4,
CENPF, STIP1, LY6E, NEBL, RACGAP1, OSBPL9, SARAF, HSP90B1, TMEM97, HSPH1, DNAJB9, PTOV1, DLK1, PTTG1, MRPL18, TGM2, PROM1, DEPDC1, ERBB2, BASP1, CAP2, HSP90AA1, ASPM, COL4A6, HMGB2,
ATG14, KCNJ2, MINPP1, HSPE1, FTH1, MSMB, EIF2S3, CGA, PLK1, MAN2A1, LITAF, MAOA, DAB2, HSPB1, SEL1L, FXR1, MTCH1, SIK1, EFEMP1, MAGED1, P4HA1, RPN2, TARP, MAGEH1, RAPGEF2,
LRPPRC, UFC1, HSPB8, HERPUD1, HSP90AB1, MYO6, ARL6IP1, CACYBP, PDCD4, DDR2, IDO1, AGR2, CAPN6, KRT19, IL15, YIPF5, NEDD4L, UBE2C, ADI1, HSPA5, ECHDC2

Down-regulated or lower (245):
RXYLT1 OAS3 PMS1 ALOX5 SOCS3 TSEN2 SERPINB2 CD9 INSIG1 PRKCA ID3 TM4SF1 KLF4 OXLD1 YWHAH NID1 ANKRD10 DUSP6 RFTN1 LSM7 ATXN1 SERPINB1 KLF11 BHLHE40 DUSP5
EGR1 LIF SLC37A4 ACADM MPZL2 TUBB2A LGALS3 SMAD7 SLC20A1 THBD S100A2 CDC45 MMD RRS1 CRIP2 TIPIN KLF2 TNFRSF12A CFP PLCB3 VCAN ANXA5 TM7SF2 SERPINE2 HOMER3
DLX2 CXCL3 PHLDA2 ARHGEF40 SPHK1 IL17RB GPM6A RUFY3 TCFL5 TMEM158 PTPN12 PLGRKT CYP1A1 PXMP2 MCL1 INAVA ENAH SLC2A6 CDCA4 CCL2 RBBP8 DTL EMP1 DHRS2 PEA15
SCGB2A2 NXT1 CENPU TRIB1 INHBA SOBP PFKP FOXG1 GSTA4 SFN EPHA2 AMDHD2 GJB3 AMIGO2 NFKBIA MRPL24 LYST ABCC3 MARCKSL1 S100A9 SATB2 CXCL14 F2RL1 DACT1 MCUB
KLF6 CD36 PPP1R14B GRIA2 LMCD1 IL1A SOX9 VSNL1 LAMC2 PAFAH1B3 MCM3 TIMM8B CFD FABP5 UPP1 SERPINB5 ATF3 THBS1 CALML3 KYNU CARD10 PLN ALDH1A3 POLE2 PAQR4
PNMA1 TP53I3 GOLGA8A PRSS21 HES1 PRIM1 SPRY4 STUB1 GEM DUSP7 SERPINA1 FOSL1 ID4 PRSS3 PTPRZ1 CSTA SPRY2 TIPARP EGR3 ZFP36 MX2 DNM3 SCO2 TSC22D2 PNP
CIRBP RPS6KA1 AKAP12 MCM4 IER3 ASPH ID1 TKTL1 MAPK9 KRT1 JUNB HNRNPAB PLAT PMEPA1 POLD4 EZH2 KLF10 PIM1 RELB CCDC85B SERPINE1 RUNX1 SNAI2 ELK3 MMP19
WSB2 S100A7 PTGS2 DUSP4 DENND5A RNASE3 POP5 STK38L GREM1 CXCL8 FOSB CCNE2 FGFBP1 VPS37B SDC1 F3 HBEGF NCF2 SPON1 GAP43 GADD45B PCNA TNC NRN1 MT1X
TMOD1 SPRR1B DDX21 PHLDA1 TAGLN2 LMNA GATM STX1A SOX4 CDKN1A SMAD1 TRIM9 AREG TMEM223 IER2 CALML5 NQO2 ID2 EPS8 CRIP1 MYC CEP170 RGS16 TSPAN7 PLAUR
MCM6 RNF128 DCLK1 CDC7 FCN1 MMP7 PLAU NREP MGLL FAM216A JUN BRCA1 CXCL2 EREG ISG15 JAG1 TUBB2B TFF3 REG1A RMI1
